Set: GLDC
Organism: Homo sapiens
Source: Harmonizome dataset CM4AI KOLF21J CRISPRi Gene Perturbation Atlas
Set type: gene perturbation
Association: gene-gene perturbation associations by differential expression of gene A following perturbation of gene B
Measurement: gene expression by RNA-seq
glycine dehydrogenase (decarboxylating). Degradation of glycine is brought about by the glycine cleavage system, which is composed of four mitochondrial protein components: P protein (a pyridoxal phosphate-dependent glycine decarboxylase), H protein (a lipoic acid-containing protein), T protein (a tetrahydrofolate-requiring enzyme), and L protein (a lipoamide dehydrogenase). The protein encoded by this gene is the P protein, which binds to glycine and enables the methylamine group from glycine to be transferred to the T protein. Defects in this gene are a cause of nonketotic hyperglycinemia (NKH).[provided by RefSeq, Jan 2010] (NCBI Entrez Gene Database, 2731)

Increased expression (220):
FAM229A, MYH3, ZMYND15, CFAP61, FGF7, FCN3, PRR4, KCND3, TBPL2, PSPN, MMP28, NCCRP1, A3GALT2, NOX3, GNA15, PKHD1L1, SPAG8, GGN, ITGA10, MYBPHL, CCNA1, CSF1, SGCG, CCDC42, CRYGB,
CD48, MUC22, INSRR, TBX3, LGI1, PADI4, CYP4A22, NLRP6, TAS2R10, LRRC72, HIC1, DNAH2, LVRN, TNFSF4, NR2F1, NFE2, MS4A13, CD33, MRGPRX3, LTB, TBATA, DLX4, TTLL2, PCDHA8, NKX2-5,
EPPIN, PRB3, SSTR1, TOMM20L, GGT5, SKOR2, LOC124905976, CAMP, FER1L6, HRH4, CSRP3, MYO7B, SLC6A7, ADGRE1, ALOX15, CELF3, PERM1, CCL5, TPSD1, CXCL14, RPL3L, C1orf146, OR1L6, TACSTD2, KCNE4,
CRX, COL6A6, NRROS, GJB1, PAX3, IFIT2, SLC16A8, PCDHB11, NEU4, C19orf67, CCDC17, SBK3, ADRA1B, LY6G6C, OCM, CCDC187, UFSP1, ZNF596, TTC16, EGR2, EGR3, KLK12, ANKS4B, GK3, DRD2,
FAM209B, GABRR2, CYS1, ALDH3B1, MAMLD1, TPPP3, TMEM225B, LRRC24, GOLGA8Q, GJC2, NPM2, MB, LRRN4, PRR20G, SERPINB2, LGALS14, CLEC1A, SLC38A3, MAP3K4-AS1, ATP10B, NR5A1, B4GALNT1, GSTA2, APOC4, LRRC31,
PKD2L1, TAF9B, IFIT1B, TECRL, SMPX, BDKRB2, PTGDR, A1CF, PIK3C2G, DOK7, FGF10, XKRX, KRT17, TSHZ1, FOXP3, SLFN12L, SPRN, RBMXL3, OXGR1, VSIR, BTNL9, PRAMEF19, LCN2, DERPC, DEPP1,
DNAJB13, NIM1K, MYF5, C3AR1, NECTIN4, CMTM5, APOF, ARID5A, BEST2, CDH6, NBPF26, GABPB1, THRA, SPTY2D1, CLMB, TULP2, LRRC32, TCIRG1, TUBB1, LMOD1, ZSWIM4, FCRL5, SPATA32, SLC19A1, PACSIN2,
HDAC4, USP7, PDIA5, EIF1, XRCC3, EXOC3L2, ZNF273, PIPOX, SFTPD, TMEM61, TULP3, TNFRSF10D, KCNAB2, LRRC66, TMSB15B, BRI3, ZDBF2, S1PR3, SPARC, TBCB, RAVER2, AP5M1, JADE2, PCBP3, DISP1,
AGO2, PPM1K, AIF1L, CACNA1C, TMA16, FADS1, RPL36, NCS1, FBN3, NUF2, SEPHS2, FADS3, PPIA, STAT6, ELMO3, CPNE2, GLIS2, EHD3, PPM1B, SDCBP

Decreased expression (88):
KCTD18 TMEM81 C12orf60 MAP3K6 FGF8 ATP2C2 EPO OPRL1 PTGDS BRINP2 CA7 GADL1 HMX2 EPX DUSP15 TXLNB GJA9 ZC3H11C TMT1B INSYN1 CPHXL2 MUSTN1 PLB1 CNTFR EXOC3L4
C1QTNF2 ZAN KLHL34 ZMYND10 CXCR4 COL17A1 ADRA2A LYG2 ITGA4 OR56A3 CAGE1 SFRP4 C2CD4A PDE9A PHLPP2 ARL11 POLDIP2 EEFSEC GLDC NOX4 PDE4DIP MCOLN1 ENPP4 PRDM10 NISCH
SLC6A11 ATP1B2 PNMA2 CHN1 ICOSLG RBFOX1 NPRL3 HEG1 GON4L PPP1R42 EMC1 KIF5C GFM2 SNRPN MTMR12 ST3GAL6 CAPZA2 SFSWAP TAC1 B9D2 GNA13 CTSA ATP1A3 HACL1 HTATIP2
CDK2 ARL2 PROM1 CDC23 OLFML2B DNAAF11 TRPC4AP ANXA7 TXNDC12 MRPL19 LGALSL DNM2 KCNMB4
